Batf KO mouse GSE54215 sample 1523
Mus musculus, Enrichr library Gene Perturbations from GEO

Study: GSE54215
Set type: genes differentially expressed after knockdown, knockout, mutation or overexpression of the named gene
Resource: http://www.ncbi.nlm.nih.gov/geo/

Up-regulated or higher (296):
Hint1, Ms4a6b, Ppib, Dbi, Gm5805, Aurkaip1, Cd48, Klf2, Slc2a1, Galk1, Efhd2, Psma5, H2ax, Ly6c1, Ndufb11, Snrpg, Myl12a, C1qbp, Mrps34, Acp1, Eomes, Ltb, Psmb10, Gar1, Chchd2,
Tnfrsf18, Snu13, Oaz1, Cox7a2, Park7, Rexo2, Rps26, Snrpd1, Erh, Fbl, Lat, Saraf, Calhm6, 3930401B19Rik, Ndufa12, Psmb8, Timm13, Timm23, Rpl36, Uqcc5, Ifi27, Rasa3, Capn2, Sdhb, Hspa5,
1200015M12Rik, Psme1, F2r, Grhpr, Bnip3, Prpf19, Klk8, Psma2, Tgm2, Sgk1, Tuba1a, Mrps16, Ndufa9, Tomm5, Fen1, Atp2b1, Sap30, Snrpb, Nhp2, Ndufb3, Serpinb9, Crip1, Plac8, Igtp, Rpl38,
Eef1e1, Mrpl23, Gm10269, Bud31, Ppia, Rpia, Ndufb7, Septin9, Uqcr11, Fkbp2, Ppdpf, Reep5, Lgals1, Ndufb6, Sf3b5, Atp5mf, 1110038B12Rik, Pcna, Ifi35, Nfkb1, Dkc1, Serpinb1a, Rbmxl1, Rpl19, Eif3c,
Ndufb9, H2ac23, Hprt1, Ndufa3, Tkt, Rps15, Gmnn, H2az1, Pex39, Ifi47, Il18r1, Cnp, Scd2, Bcap31, Cd3d, Polr1d, Ndufc1, Lpar6, Slc30a4, Coxfa4l3, Gstp1, Atp5me, Hsd11b1, Ifi27l2a, Nutf2,
Arsb, Psmg1, Txn1, Crlf2, Tuba1b, Emc10, Lgals3, Nherf1, Arl5a, Rps14, Cox6b1, Myl10, Ndufv3, P2ry14, Eif3i, Oaz1-ps, Ifitm1, Snrpe, Ndufv2, Gvin1, Ms4a4b, H3f3b, Rplp1, Cox5b, Pam16,
H2-Q7, Xbp1, Prelid2, Psme2, Casp8, Gm17767, A130040M12Rik, Nop56, Mdh2, Mybbp1a, Uqcc6, Emilin2, Sfxn1, Cdk6, Arln, Polr2k, Hcst, Bax, Gbp7, Utp3, Cyba, Cd52, Cd2, Tuba4a, Elob,
Arpc1b, Eif5a, Atp5f1e, Rpsa, Nkg7, Emg1, Hmgn1, Id2, Ndufa13, Ly6a, Cd47, Odc1, Pcbp1, Txk, Prnp, Sem1, Myl6, H2-T23, Ndufb4c, Snhg6, Srsf9, Rps18-ps6, Hnrnpa0, Cox6a1, Dek,
Ubald2, Gm6788, Rras2, Larp1, LOC100504949, Gzmb, Vasp, Syce2, Atp5mc3, Bcl2, Morf4l1-ps1, Ndufa8, Cct6a, Psmb5, Gpr171, Lilrb4a, Mcts1, Cycs, Alyref2, S100a13, Thy1, Sec61g, Psma4, Rbm8a, F630007L15Rik,
Lsm4, Ptpn18, Magoh, E430024C06RIK, Gm12481, Rpn1, Cish, Mela, Vcpkmt, Gadd45g, Isg20, Cox4i1, Atp5pf, Rpl13a, Capg, Pim1, Rpa1, Eif3g, Gm8225, Rnaset2a, Hsp90ab1, Dad1, Iigp1, Cdt1, Serpina3g,
Nme1, Ahcy, Tmem256, Ccnd2, Srp19, Pomp, Mrpl40, Phb1, Psmb2, Lta, Nsun2, Snx17, Drc1, Pet100, Chchd10, Tfrc, Hpf1, Psma6, Rpl31-ps12, Atp5f1d, Kbtbd11, Erdr1x, Nop10, Serpinb6b, Vim,
Ifngr1, Prr13, Gm9790, Ptges3, AU020206, Coxfa4, Ranbp1, Glrx5, Snrpd2, Ndufa7, Romo1, Srp54a, Nop58, Cndp2, U2af1, Ctss, Rpl36al, Rpl36a, Kcnk6, Tgtp1, Psmb6

Down-regulated or lower (303):
Sp3 Tbx21 H4c3 Rpl17 Glud1 Klrd1 Cxcr6 Zfp36l1 Srgn Chaserr Rpl28 Capns1 Il2rg Icos Capza1 Canx Ssr3 Birc5 Il7r Ifi209 Prkch Bnip3l Tubb5 B2m Cytip
Rps16-ps2 Lpxn Gimap1 Pptc7 Rad21 Rpl35 Taf9-ps Rps3a1 Sdf4 Dynlt1a Csde1 Rpl8 Ctla2b Ccng1 Gsn Gdi2 Dgka Ccng2 Ugdh Ndrg1 Rgs10 Hdac7 Gm3579 Rcn3 Hadh
Ube2d3 Gpi1 Cbx4 Stk17b Rpl35a Trav9d-3 BC094435 Ctla4 Srsf5 Gltp Tcra S100a6 Ccni Vdac1 Hnrnpc Osbpl8 Pik3ip1 LOC665506 Rps6-ps2 Gm4076 Ccr7 P2ry10 Sh3kbp1 Churc1 Cdkn2d
Itm2c Rpl32 Gm2a Sat1 Stat4 Fyb1 Glrx Npm1 LOC381765 Itgb2 Eif1 Abracl C1qtnf12 Calm2 Gyg1 Ccnl1 Eif3e Wipf1 Sash3 Paics Rps7 Stag2 Stmn1 Rps2 Serpinb6a
Paip2 Gm16374 Cd8b1 Batf LOC100503721 Rap1a Adgre5 Gpr68 Rpl37rt Rpl10a Ncf1 Cd3g Epsti1 Ptma Cenpa Tspoap1 Hnrnpa1 Nap1l1 Rnf125 Tecr Emb Ikzf2 Pde3b Cst7 Gm12508
Coro2a Klrk1 Hnrnph2 Btg1 Matr3 Pygl Cd8a Txnip Ctla2a Trp53inp1 Srp72 Fam107b Mad2l1 Sema4f Rps24 Mgst2 H3c2 H2-K1 Itm2a Pabpc1 Pkm Rpl10 Gas5 Lancl1 Tpm4
Rap1b Id3 Fxyd5 Cd7 Gm5643 Serinc3 S100a11 Bsg Fbxl5 Eno1b Arhgap11a Eif4b Plekha2 Rplp0 Actr3 Ptp4a2 Gabarap Cyb5a Eif3f Rps29 Gna13 Cox5a Tnfrsf4 Impa2 Mctp2
Rpl14-ps1 Tspan13 Tceal9 Tbc1d10c Gapdh Ppp2r1a Snx5 Arl6ip1 LOC100044627 Fth1 Hnrnpa3 Ptpn22 Clk1 Gm10709 Cd81 Ctsw Gnptab Trgv1 Ube2c Gpld1 Tmsb4x Selenop Mppe1 Dap Gmfg
Rpl18a Serpine2 Anp32b Scart2 Lsp1 Tsc22d3 Gm10268 Rpl27 Kdm3a Wdr26 Basp1 Zfp280b Pgam1 Tcf7 Anxa5 Gm12191 Rps27rt Rps20 Rsrp1 AI467606 Fam241a H2bc13 Ostf1 Rhoa Ddit4
H2az2 Ccnl2 Nme2 Rpl3 Msh6 Dazap2 Ppp1ca H3f3a Spint2 Hnrnph3 Tcrb-J Gng10 Arhgdib Selenbp1 Hspa8 Hnrnph1 Rps9 Aldoa Cd53 Matk Pttg1 Ero1a H3f5 Psap Dapl1
Cdc42 H2-L Ptpn6 Slc2a3 Satb1 Pnrc1 Atf1 Lbr Eef2 Prelid1 Vbp1 Smc4 Rps6-ps4 Supt4b Akr1a1 Stk26 Eif4a2 Naca Ddx5 Gimap6 Eif4e3 Rpl9 LOC100048552 Hpcal1 Tg
Adcy7 Rpl22l1 Sf3b1 Pcbp2 Ezh2 Eef1g Septin7 Grk2 Arf6 Ctcf Ywhaz Fgfr1op2 Cd28 Pgk1 Gfi1 Rps15a Rab10 H2-D1 Pink1 Rps27a Rpl4 Plp2 Npc2 Tpi1 E330020D12Rik
Rpl7 Kpna2 AW112010
